Organism: Homo sapiens
Source: Enrichr library RummaGEO DrugPerturbations 2025
Set type: genes differentially expressed after treatment with a drug or compound
Resource: https://rummageo.com/

Up-regulated or higher (72):
ADM, ADRA2A, ALOXE3, ALPK2, ANKRD18B, ANXA13, CACNA1E, CCL2, CCL4, CFAP161, CLCNKA, CNN1, COL17A1, CRISPLD1, CRYM, CSF2, CXCR1, DAZL, DLX2, DRGX, EPOP, ERICH6B, FAM237B, FBLL1, GALNT18,
GNAO1, GPR171, GSTO2, GTF2E1, IL17C, IL20, IRGQ, KPNA4, KRT23, KRTAP5-1, LCE1C, LIMS1, LRRN1, MST1R, MUC19, NFKB2, NFKBIA, NPIPB6, NUDT11, OLIG2, OR11A1, PCGF5, PHF24, PSTPIP2, PTGER2,
RARRES2, RASSF9, RELB, RGN, SLC10A4, SLC16A3, SLC2A6, SLC6A3, SLIT2, SYN1, TICAM1, TMEM184B, TMEM232, TNS4, TP53AIP1, TTLL4, TUSC3, VPS37C, VWC2, WNT10A, WT1, XKR7

Down-regulated or lower (19):
SAP30L WDR88 CNPY3 GRID1 TPRG1L H1-2 SLC1A7 ZNF790 IRF2BP2 ENPP5 C8orf48 DEF8 THAP11 ZNF276 CRACR2B PTRHD1 RPS23 RAB32 FKBP8

Gene list: GSE186151 1 V 0 METHOTREXATE HUMAN
Study: GSE186151
